Organism: Mus musculus (genes given as human orthologs)
Source: ChEA3 benchmark signatures
Content: genes that go up after a single transcription factor is knocked out, knocked down or overexpressed (GEO study)

Genes (230):
CTH, RPS27L, CD74, CHKA, NDUFA5, VTN, SDC1, NDUFA1, PROC, SERPING1, TMSB4X, ANGPTL3, SLC3A1, HP, CROT, LAP3, ATP5F1B, CELA1, HADHA, NDUFA3, FTCD, PTPMT1, IGFBP1, SERPINF2, RNF145,
APOA1, AGXT, SULT1D1P, UOX, ACTG1, ITIH3, HSPD1, RNASE4, CPS1, EGR1, HSPA1B, RCL1, NDUFS6, PLIN2, RETREG1, LGALS9, FOXQ1, CLU, HSD3B7, KNG1, SQSTM1, SC5D, COX7A2, ECH1, MBL2,
AHSG, SERPIND1, F2, CP, RPL11, MAOB, GJB1, LPL, C6, SERPINA6, UQCR11, NDUFS5, FADS2, SUOX, CYC1, APOE, VAMP8, APOC4, NCKAP1, ADH1A, PPA1, APOA2, APOM, RPL41, ABCA3,
ACTB, DBI, UQCRB, CBS, ATP5PD, HPX, APOC2, NDUFV3, BHMT, PZP, HMGCS2, GPX1, CHCHD2, HPD, UQCRFS1, DDT, MT1A, PSMA5, PGLYRP2, FGB, RPL35A, ALDOB, RPS21, AADAC, ASS1,
TMEM256, UQCRH, COX5A, PHYH, MT2A, CFI, HSD17B13, CYP7A1, RPL19, MPC2, RBP1, AHCY, FN1, APOF, IGFBP2, TPT1, GABARAPL1, B2M, POR, RPL36A, PAH, NDUFB9, NRN1, RPS2, MSRB1,
RPS15A, ELOVL2, FADS1, APOC1, RPL37A, GRN, ATP5MF, PSAP, APOH, NNMT, COX6C, FGG, RPL39, F5, HHEX, RPS28, ETFB, MPEG1, C3, PCK1, GCKR, DECR1, APOB, RPL38, ATP5F1E,
ACADVL, ACSL5, RPL36, SDC4, PLG, DHCR24, H2BC13, HGFAC, AASS, HSD17B6, NDUFA13, ANG, C2, RPLP2, ALDH1B1, AFM, RPS26, IL5, TTPA, CHCHD10, ETFA, GC, LPCAT3, GADD45G, GLS2,
PEBP1, COX6B1, GLDC, IFITM2, CTSL, EHHADH, HSPE1, PHLDA1, HADH, SULT1A1, ITIH2, EBP, RPS29, MALAT1, ABCD3, RPL9, APCS, RBP4, HAMP, GAPDH, ALDH9A1, GOT1, PSMB7, HACL1, RNF125,
INMT, SLC38A4, CYP39A1, COX5B, TFF3, UBA52, HSD11B1, TTC36, GNMT, HAL, NACA, SDS, MAT1A, FGL1, H2BC4, NDUFA2, NDUFA7, FBP1, RETSAT, FGA, LCAT, NDUFC1, AGT, CTSB, ITIH4,
ASL, COX4I1, ID2, HRG, PON1

Experiment: NFE2L2 DEFICIENCY MOUSE GSE8969 CREEDSID GENE 183 UP
